Gene set: Temsirolimus_NCI-H1573
Species: Homo sapiens
Database: Harmonizome dataset Tahoe Therapeutics Tahoe 100M Perturbation Atlas
Description: Temsirolimus perturbation in NCI-H1573 cell line (Tahoe Therapeutics)
Set type: drug perturbation
Association: gene-drug perturbation associations by differential expression of gene following drug perturbation
Measurement: gene expression by RNA-seq

Increased expression (100):
EGFR THSD4 MCTP1 EFNA5 PDE4D CD55 TMSB10 SOD2 SHANK2 AHNAK GPRC5A FNDC3B CEACAM6 GULP1 HERC4 RNF213 INTS6 FTH1 LAMB3 PLEC CEMIP PHLDB2 GRB10 SLC38A2 SPIRE1
NEDD4L DOCK5 BACE2 H1-0 SAMD4A PTPRM HSPA5 SCEL HDAC9 PTPRJ TBC1D8 HOMER1 EPAS1 AKAP13 CD163L1 ANXA1 PDLIM5 SP100 AHNAK2 ATP1B1 NRIP1 HSPA8 ZSWIM6 PLOD2 S100P
CUX1 PTPRN2 DNER NABP1 CTBP2 HECTD1 CES1 ASAP1 TANC2 S100A10 LHFPL2 SLTM ABCC3 TFPI AEBP2 IMMP2L FOXP1 DOCK4 OAS3 KRT7 CATSPERB CAV1 FLNB TRIM56 ARIH1
RPL35A SKI ACTN1 SVIL DISC1 MYO1D RAB7A MX1 MPRIP RPL3 CMIP SPTBN1 MTHFD2L ZC3H12C CAPZA2 SQSTM1 LARP1B IFI44L PSD3 GNB1 EPS8 SLC12A2 ITPR3 NSUN6 RPL4

Decreased expression (100):
- TXNRD1 (thioredoxin reductase 1)
- ERO1A (endoplasmic reticulum oxidoreductase 1 alpha)
- GAPDH (glyceraldehyde-3-phosphate dehydrogenase)
- NDRG1 (N-myc downstream regulated 1)
- MKI67 (marker of proliferation Ki-67)
- STC1 (stanniocalcin 1)
- NAMPT (nicotinamide phosphoribosyltransferase)
- PPFIA1 (PPFI scaffold protein A1)
- CYP24A1 (cytochrome P450 family 24 subfamily A member 1)
- ASPH (aspartate beta-hydroxylase)
- LANCL2 (LanC like glutathione S-transferase 2)
- RPS3 (ribosomal protein S3)
- GCLC (glutamate-cysteine ligase catalytic subunit)
- KDM2A (lysine demethylase 2A)
- LRP1B (LDL receptor related protein 1B)
- ELL2 (elongation factor for RNA polymerase II 2)
- ARRDC3 (arrestin domain containing 3)
- MT2A (metallothionein 2A)
- CSNK1A1 (casein kinase 1 alpha 1)
- SLC38A1 (solute carrier family 38 member 1)
- TOP1 (DNA topoisomerase I)
- USP34 (ubiquitin specific peptidase 34)
- STAT1 (signal transducer and activator of transcription 1)
- ZNF292 (zinc finger protein 292)
- RABGEF1 (RAB guanine nucleotide exchange factor 1)
- JMJD1C (jumonji domain containing 1C)
- PRRC2C (proline rich coiled-coil 2C)
- NIPBL (NIPBL cohesin loading factor)
- YWHAZ (tyrosine 3-monooxygenase/tryptophan 5-monooxygenase activation protein zeta)
- LDHA (lactate dehydrogenase A)
- RICTOR (RPTOR independent companion of MTOR complex 2)
- CCNL1 (cyclin L1)
- RPL37A (ribosomal protein L37a)
- RPS2 (ribosomal protein S2)
- BLZF1 (basic leucine zipper nuclear factor 1)
- PHLDA1 (pleckstrin homology like domain family A member 1)
- ANKRD12 (ankyrin repeat domain 12)
- SEMA3C (semaphorin 3C)
- FAM13A (family with sequence similarity 13 member A)
- DNAJC3 (DnaJ heat shock protein family (Hsp40) member C3)
- RUNX1 (RUNX family transcription factor 1)
- PABPC1 (poly(A) binding protein cytoplasmic 1)
- PKM (pyruvate kinase M1/2)
- ASH1L (ASH1 like histone lysine methyltransferase)
- ITGB1 (integrin subunit beta 1)
- TNRC6A (trinucleotide repeat containing adaptor 6A)
- TBC1D22A (TBC1 domain family member 22A)
- RBM39 (RNA binding motif protein 39)
- BRWD3 (bromodomain and WD repeat domain containing 3)
- CPE (carboxypeptidase E)
- GPAT3 (glycerol-3-phosphate acyltransferase 3)
- PAPOLA (poly(A) polymerase alpha)
- ARID2 (AT-rich interaction domain 2)
- BBX (BBX high mobility group box domain containing)
- RTN4 (reticulon 4)
- TES (testin LIM domain protein)
- KMT2E (lysine methyltransferase 2E (inactive))
- AKAP9 (A-kinase anchoring protein 9)
- CEP350 (centrosomal protein 350)
- EIF1 (eukaryotic translation initiation factor 1)
- UBA6 (ubiquitin like modifier activating enzyme 6)
- SEC61G (SEC61 translocon subunit gamma)
- SUCO (SUN domain containing ossification factor)
- CDCP1 (CUB domain containing protein 1)
- TMF1 (TATA element modulatory factor 1)
- NGLY1 (N-glycanase 1)
- ZMYM2 (zinc finger MYM-type containing 2)
- OGA (O-GlcNAcase)
- LUC7L3 (LUC7 like 3 pre-mRNA splicing factor)
- PNISR (PNN interacting serine and arginine rich protein)
- BRD2 (bromodomain containing 2)
- ARID4B (AT-rich interaction domain 4B)
- ZBTB20 (zinc finger and BTB domain containing 20)
- RBM26 (RNA binding motif protein 26)
- BRWD1 (bromodomain and WD repeat domain containing 1)
- MGAT5 (alpha-1,6-mannosylglycoprotein 6-beta-N-acetylglucosaminyltransferase)
- PPP6R3 (protein phosphatase 6 regulatory subunit 3)
- TSC22D2 (TSC22 domain family member 2)
- NFAT5 (nuclear factor of activated T cells 5)
- ANO6 (anoctamin 6)
- SPAG9 (sperm associated antigen 9)
- NR4A2 (nuclear receptor subfamily 4 group A member 2)
- CTNND1 (catenin delta 1)
- PUM2 (pumilio RNA binding family member 2)
- BTAF1 (B-TFIID TATA-box binding protein associated factor 1)
- MAP3K20 (mitogen-activated protein kinase kinase kinase 20)
- PGK1 (phosphoglycerate kinase 1)
- GLS2 (glutaminase 2)
- NUCKS1 (nuclear casein kinase and cyclin dependent kinase substrate 1)
- ARHGEF12 (Rho guanine nucleotide exchange factor 12)
- PTEN (phosphatase and tensin homolog)
- WDPCP (WD repeat containing planar cell polarity effector)
- LRBA (LPS responsive beige-like anchor protein)
- UBC (ubiquitin C)
- RAB1A (RAB1A, member RAS oncogene family)
- ZFC3H1 (zinc finger C3H1-type containing)
- EIF4G2 (eukaryotic translation initiation factor 4 gamma 2)
- RBM25 (RNA binding motif protein 25)
- CENPF (centromere protein F)
- PNN (pinin, desmosome associated protein)
